Set: perphenazine-1956
Species: Homo sapiens
Database: Harmonizome dataset CMAP Signatures of Differentially Expressed Genes for Small Molecules
Set type: small molecule perturbation
Association: gene-small molecule associations by differential expression of gene following small molecule perturbation
Measurement: gene expression by microarray

Increased expression (100):
- ADAM17 (ADAM metallopeptidase domain 17)
- ADAM8 (ADAM metallopeptidase domain 8)
- ARHGEF2 (Rho/Rac guanine nucleotide exchange factor 2)
- AVPR1B (arginine vasopressin receptor 1B)
- BMAL1 (basic helix-loop-helix ARNT like 1)
- CBX6 (chromobox 6)
- CD55 (CD55 molecule (Cromer blood group))
- CDC42EP2 (CDC42 effector protein 2)
- CDK2AP2 (cyclin dependent kinase 2 associated protein 2)
- CDKN1A (cyclin dependent kinase inhibitor 1A)
- CDYL (chromodomain Y like)
- CHAC1 (ChaC glutathione specific gamma-glutamylcyclotransferase 1)
- CIZ1 (CDKN1A interacting zinc finger protein 1)
- CRELD2 (CRELD disulfide isomerase 2)
- CXCL3 (C-X-C motif chemokine ligand 3)
- CXCL8 (C-X-C motif chemokine ligand 8)
- CYB561 (cytochrome b561)
- CYLD (CYLD lysine 63 deubiquitinase)
- DDIT3 (DNA damage inducible transcript 3)
- DDIT4 (DNA damage inducible transcript 4)
- DENND3 (DENN domain containing 3)
- DHPS (deoxyhypusine synthase)
- DNAJB9 (DnaJ heat shock protein family (Hsp40) member B9)
- DNAJC3 (DnaJ heat shock protein family (Hsp40) member C3)
- DNASE2 (deoxyribonuclease 2, lysosomal)
- DUSP6 (dual specificity phosphatase 6)
- DYRK3 (dual specificity tyrosine phosphorylation regulated kinase 3)
- EFNA1 (ephrin A1)
- EIF1 (eukaryotic translation initiation factor 1)
- ETS2 (ETS proto-oncogene 2, transcription factor)
- FADS2 (fatty acid desaturase 2)
- GIT2 (GIT ArfGAP 2)
- GJB3 (gap junction protein beta 3)
- GPR161 (G protein-coupled receptor 161)
- HBP1 (HMG-box transcription factor 1)
- HERPUD1 (homocysteine inducible ER protein with ubiquitin like domain 1)
- HEY1 (hes related family bHLH transcription factor with YRPW motif 1)
- HMOX1 (heme oxygenase 1)
- HSP90B1 (heat shock protein 90 beta family member 1)
- HSPA5 (heat shock protein family A (Hsp70) member 5)
- IDI1 (isopentenyl-diphosphate delta isomerase 1)
- IL1RN (interleukin 1 receptor antagonist)
- IL24 (interleukin 24)
- IL6 (interleukin 6)
- INSIG1 (insulin induced gene 1)
- ISG20 (interferon stimulated exonuclease gene 20)
- JUND (JunD proto-oncogene, AP-1 transcription factor subunit)
- JUP (junction plakoglobin)
- KCNK1 (potassium two pore domain channel subfamily K member 1)
- KLF5 (KLF transcription factor 5)
- KLF6 (KLF transcription factor 6)
- KLHL24 (kelch like family member 24)
- KLHL3 (kelch like family member 3)
- KRI1 (KRI1 homolog)
- LDLR (low density lipoprotein receptor)
- LDLRAP1 (low density lipoprotein receptor adaptor protein 1)
- MAFG (MAF bZIP transcription factor G)
- MANF (mesencephalic astrocyte derived neurotrophic factor)
- MAPK1IP1L (mitogen-activated protein kinase 1 interacting protein 1 like)
- MICALL1 (MICAL like 1)
- MMP1 (matrix metallopeptidase 1)
- MT1H (metallothionein 1H)
- MT1HL1 (metallothionein 1H like 1)
- MYL9 (myosin light chain 9)
- NDRG1 (N-myc downstream regulated 1)
- NPC1 (NPC intracellular cholesterol transporter 1)
- NRBP1 (nuclear receptor binding protein 1)
- NUPR1 (nuclear protein 1, transcriptional regulator)
- PDIA4 (protein disulfide isomerase family A member 4)
- PLAUR (plasminogen activator, urokinase receptor)
- PLEKHO2 (pleckstrin homology domain containing O2)
- PPP1R15A (protein phosphatase 1 regulatory subunit 15A)
- PTAFR (platelet activating factor receptor)
- PYGB (glycogen phosphorylase B)
- RGS4 (regulator of G protein signaling 4)
- RHOC (ras homolog family member C)
- SDF2L1 (stromal cell derived factor 2 like 1)
- SEL1L (SEL1L adaptor subunit of SYVN1 ubiquitin ligase)
- SHMT1 (serine hydroxymethyltransferase 1)
- SLC7A11 (solute carrier family 7 member 11)
- SMPDL3A (sphingomyelin phosphodiesterase acid like 3A)
- SQLE (squalene epoxidase)
- SQSTM1 (sequestosome 1)
- STC1 (stanniocalcin 1)
- STX3 (syntaxin 3)
- TFPI (tissue factor pathway inhibitor)
- TGIF1 (TGFB induced factor homeobox 1)
- TINAGL1 (tubulointerstitial nephritis antigen like 1)
- TJAP1 (tight junction associated protein 1)
- TM4SF1 (transmembrane 4 L six family member 1)
- TMEM161A (transmembrane protein 161A)
- TMEM50B (transmembrane protein 50B)
- TNFAIP3 (TNF alpha induced protein 3)
- TNKS2 (tankyrase 2)
- TRIB3 (tribbles pseudokinase 3)
- WASL (WASP like actin nucleation promoting factor)
- WHR1 (winged helix repair factor 1)
- WIPI1 (WD repeat domain, phosphoinositide interacting 1)
- ZNF165 (zinc finger protein 165)
- ZNF408 (zinc finger protein 408)

Decreased expression (99):
SLC9A1, FANCC, ZNF35, DHRS1, STIL, PPRC1, KYAT3, NMNAT2, ATP8B1, IFT57, NOL11, TRHDE, ASB13, IFIT1, CDCA4, WDR3, KRCC1, OGFRL1, QTRT2, ZCCHC10, RBM41, CCDC25, DTL, E2F8, PTCD1,
FBXL14, SELP, PAK1IP1, POLR1G, FAM114A2, ERBIN, IFNA17, BLM, FBXW12, VASP, ZBTB11, PRPF38B, CSTF3, LMBR1L, CROT, HACD3, PLCXD1, IRS1, DNAJC24, FAN1, PCYOX1L, EZH2, TSEN2, AIRIM, EPM2AIP1,
MCUB, FBXO5, RPL23AP32, BBOF1, CNKSR1, CLUH, TASP1, FAF1, ERI2, METTL8, MFF, KIFC1, NUP43, RPL23AP7, CENPM, TMEM260, CBR4, FASTKD1, PLK2, TMEM177, MNX1, GALNS, KIF20B, CCNP, PLPP3,
NOP2, BTNL3, SUV39H1, RAP1GAP2, MB, CDC7, MINDY3, SDAD1, GRHL2, NEMF, ACTR1B, PRMT3, SOD3, ADAT1, ELAVL2, ZNF239, WDR5B, CCNA2, ZNHIT6, GALNT11, SDHAF3, FTO, PRELID3B, THAP7
